Organism: Homo sapiens
Source: Enrichr library LINCS L1000 Chem Pert
Set type: genes differentially expressed after treatment with a drug or compound
Resource: https://clue.io/

Up-regulated or higher (168):
AASS, ABCA1, ACD, ACTG1, ADAMTS13, ADCYAP1, ADH5, AKAP8L, ALDOB, ANKRD12, ANXA2P1, ANXA2P2, AP1M2, APEH, APOE, AQP1, ARHGEF3, ARPC2, ASAP2, ASRGL1, ATG9A, B9D2, BAP1, BATF, BCL2L14,
BHLHE40, BHMT2, BNC2, BSPRY, C11orf71, C1QA, C1QB, CALM3, CAPZA2, CCDC106, CCDC59, CCHCR1, CCL25, CD44, CD81, CDH3, CDHR1, CENPC, CEP68, CEP76, CFH, CHD5, CLN3, CLU, CNMD,
CNTNAP2, COL1A1, COPS8, COQ6, CPD, CPED1, CREB3L1, CRTC3, CRY2, CTNNAL1, CTRB2, CYLD, CYTH1, DCLK1, DDX18, DDX28, DICER1, DNAI2, DSG2, DTL, DVL1, EI24, ELAC2, ENSA, EOLA1,
EP300, EPOR, ERLIN1, EXOG, FAM131B, FAM149B1, FBXL12, FN1, FNBP1, FOXC2, GAPDH, GAR1, GOLGA2, GPC1, GRID2, HEBP1, HEMK1, HLF, HLTF, HNF4G, HSP90B1, IDUA, IGHMBP2, IL15, IL16,
INVS, ITGA4, ITGB3, ITGB3BP, JPT2, KBTBD2, KDM4C, LAMA1, LAMB4, LAP3, LEPR, LRRC14, MAIP1, MAP2K2, MEIS3P1, MELK, MIA2, MT1G, MTMR7, MVB12B, NALF1, NBR1, NCR3, NOX4, NPEPL1,
NPHP4, NR4A2, NREP, NTRK2, NUP214, OGT, PCDH7, PHGDH, PKP3, PLCE1, PNMA2, POLD4, PPP1R14B, PRCP, PRPF4, PRPSAP2, PTK2B, PTMA, RAD9A, RFC2, RITA1, RNF34, SH3BP5, SLC19A4P, SLC27A3,
SMC1A, SNCA, SOX11, STX1A, SYNGR3, TADA3, TAF4, TCERG1, TFPI, UBE2C, UBQLN2, UBR7, VWA7, ZKSCAN5, ZNF223, ZNF329, ZNF586, ZZEF1

Down-regulated or lower (100):
GP2 GNB1 ARL6IP4 ASGR2 COL4A1 BABAM2 CDC14B GPAA1 PSMG1 P2RY14 CD24 APOBEC1 CALM1 HROB MCOLN1 APRT ALDH6A1 EEF1G DNAJB1 ASB1 CD164 CACNA2D1 NUP133 TIMM17B ACKR4
DTNB CAPNS1 EIF1 PSME2 ATP6V0A2 RUVBL1 BAD GATA3 FERMT2 PTK2 STAT5B CTDSP2 ATP6V0E1 DUSP7 CD47 SPAG7 PSMB10 ATP8B4 NOSIP DCTN1 ACTR5 JMJD6 KIF3B NOP14-AS1 GNAT1
EFCAB14 APBB2 GUSBP11 HBS1L NRSN2 QTGAL ALX3 GINS1 DNAH6 BTBD7 CYFIP2 LRRC15 HAND2 IL1R1 GRK3 CHKA CIB2 TJP1 TP53BP2 CRB1 NOVA1 FN3K AKR1C1 EGFR NMRK1
HRH3 CACNA1I ZC2HC1C NTRK2 CLSTN1 CNTNAP1 AHR ADCK2 DKC1 GPR88 CAPRIN1 HEPH OXCT1 DEPDC5 GM2A IL6 CYP1A1 SCP2 CLTB HGS BPIFA1 COPB2 BCAT1 DIAPH2-AS1 AFM

Gene list: CPC006 SW620 6H-15-deoxy-?12,14-prostaglandin j2-10.0
